Organism: Homo sapiens
Source: Enrichr library LINCS L1000 Chem Pert
Set type: genes differentially expressed after treatment with a drug or compound
Resource: https://clue.io/

Up-regulated or higher (72):
AASS, ABAT, ABCA1, ADH5, ALDH3A2, ALDOB, AMDHD2, APEH, BAZ1B, BBS4, BNC2, BNIP3, C2orf68, CAPRIN1, CASKIN2, CDH3, CDHR1, CLDN7, CLN3, CPD, CRTC3, CRY2, CTRB2, CYLD, DICER1,
DTL, DTNB, ELOVL6, EP300, EPS8, ERGIC3, ERLIN1, FAM234B, GRN, HSP90B1, HSPH1, IFT122, IPO7, ITGA5, KANSL1L, KAT7, KCND3, KHDRBS3, LOC100170939, LOXL1, LSM14A, MBNL1, MBNL2, MELK, METTL4,
NOC2L, NPEPL1, PDGFRA, PKLR, PKP3, PRPF18, PRR5, PRY, PTK2B, PTN, REEP4, RGS9, RPAP1, SH3BP5, SLC27A3, SNHG20, ST8SIA2, STUM, SYNGR3, TMEM258, XPNPEP2, ZNF10

Down-regulated or lower (23):
- CIB2 (calcium and integrin binding family member 2)
- RETREG2 (reticulophagy regulator family member 2)
- FBXO11 (F-box protein 11)
- CD3G (CD3 gamma subunit of T-cell receptor complex)
- NUP93 (nucleoporin 93)
- HOXD10 (homeobox D10)
- CCDC40 (coiled-coil domain 40 molecular ruler complex subunit)
- YJU2 (YJU2 splicing factor homolog)
- CSPG4 (chondroitin sulfate proteoglycan 4)
- GPR161 (G protein-coupled receptor 161)
- CTSD (cathepsin D)
- DCP1A (decapping mRNA 1A)
- MNAT1 (MNAT1 component of CDK activating kinase)
- DPT (dermatopontin)
- CASP10 (caspase 10)
- ARHGAP35 (Rho GTPase activating protein 35)
- CCHCR1 (coiled-coil alpha-helical rod protein 1)
- EGFR (epidermal growth factor receptor)
- NVL (nuclear VCP like)
- ASMT (acetylserotonin O-methyltransferase)
- CGREF1 (cell growth regulator with EF-hand domain 1)
- HESX1 (HESX homeobox 1)
- CCDC33 (coiled-coil domain containing 33)

Gene set: CPC013 MCF7 6H-nrb 04155-10.0
